Organism: Homo sapiens
Source: CM4AI KOLF21J CRISPRi Gene Perturbation Atlas, Harmonizome

Up-regulated genes (233):
ADH7, AKR1B15, ALDH3B1, ALLC, APOBEC4, AQP3, ARFIP1, ARHGEF15, ARL1, ARMC10, ASCL1, AVPR1A, BAIAP2L2, BEST2, BHLHA9, BIRC2, BSX, C11orf58, C11orf87, C19orf85, C1QTNF3, C1QTNF7, CACNA2D4, CAMK2A, CBFB,
CCDC154, CCDC188, CCDC38, CCN5, CCR3, CCT3, CHRNA10, CLEC7A, CNNM1, CNTFR, COTL1, COXFA4L3, CRYGA, CSF1R, CTSS, CXorf65, CYGB, CYP2W1, DCAF8, DDX4, DDX53, DEFB131B, DMAC2L, DMRT1, DNAI7,
DORIP1, DRD4, EGR1, EGR3, EIF3D, ENTHD1, EPCIP, EQTN, ERFL, ERVW-1, ESPNL, ETNPPL, EVI2A, EXOC3L1, FAM24B, FCRLB, FGF23, FKBP10, FMO1, FOXB1, FOXC2, FOXJ1, FOXL2, FOXP2, FRG2C,
FYTTD1, GABRR2, GAD2, GALNTL5, GARIN2, GIPR, GLRA3, GLYCTK, GNRHR, GPR183, GPR4, GSC2, GSTM2, GSTT4, GTSF1, H4C11, HAGH, HBZ, HLA-DRB5, HPCAL4, HSD11B1, HSD17B2, ICAM5, ISM2, ITGB3,
ITIH1, JCAD, JOSD2, KCNA6, KIAA0513, KIF26B, KLF5, KLHDC1, KLK7, KMO, LCN15, LGALS7B, LHFPL2, LHX9, LIMS2, LOC124906010, LRRC39, LTBP2, LY6L, MAGED4B, MAP3K7CL, MEIOB, MGARP, MLC1, MMRN2,
MOS, MRO, MS4A8, MTTP, MTX2, MUC16, MYBPC1, MYBPHL, NAA11, NADK2, NKPD1, NOS3, NOTO, NT5DC3, NWD2, OPN5, OR10A2, OR6A2, OTOF, P2RX3, PAG1, PAX2, PBX3, PCDHGB7, PCDHGC3,
PDCD11, PLA2G10, PLAC8, PNLIPRP2, PODNL1, POLR3K, PRPF39, PRRT1B, PRSS22, PTP4A1, PTPN22, PXT1, QSOX1, RAB17, RAB36, RAET1E, RASD1, RASSF6, RGS11, RIBC1, RIMBP2, RNF135, ROPN1L, RPSA2, RS1,
SAG, SAMD5, SCAI, SCRT2, SECISBP2, SERINC4, SHISA2, SLBP, SLC24A5, SLC26A9, SLC28A3, SLC38A3, SLC4A2, SLC5A4, SLC6A17, SMIM17, SMKR1, SPAM1, SPATA22, SPATA32, SPNS2, STRC, SULT1C2, SULT1C4, SUPT4H1,
SV2B, SVOP, SYNPO, TACSTD2, TAS2R10, TBC1D3I, TCF23, TLR1, TMEM144, TMEM213, TMEM86A, TMPRSS12, TNS4, TPSB2, TRIM15, TSPAN5, TSSK6, TTC29, TTLL13, UGT2B7, USP16, VEGFD, VSIG10L2, WNT16, ZBTB16,
ZBTB42, ZKSCAN7, ZNF285, ZNF350, ZNF362, ZNF541, ZNF672, ZPLD1

Silenced gene: SAP30BP
